Gene list: PCI-34051
Species: Homo sapiens
Database: Harmonizome dataset DeepCoverMOA Drug Mechanisms of Action
Link: https://pubchem.ncbi.nlm.nih.gov/compound/24753719
Set type: drug perturbation
Association: gene-small molecule associations by differential expression of gene following small molecule perturbation
Measurement: protein expression by mass spectrometry

High expression (99):
- AKAP6 (A-kinase anchoring protein 6)
- ENO1 (enolase 1)
- STK33 (serine/threonine kinase 33)
- OBSL1 (obscurin like cytoskeletal adaptor 1)
- JMJD8 (jumonji domain containing 8)
- IREB2 (iron responsive element binding protein 2)
- COL18A1 (collagen type XVIII alpha 1 chain)
- ZNF561 (zinc finger protein 561)
- PON3 (paraoxonase 3)
- ANKRD36C (ankyrin repeat domain 36C)
- TXNDC5 (thioredoxin domain containing 5)
- TPM4 (tropomyosin 4)
- ZBTB12 (zinc finger and BTB domain containing 12)
- PIM3 (Pim-3 proto-oncogene, serine/threonine kinase)
- NET1 (neuroepithelial cell transforming 1)
- COL12A1 (collagen type XII alpha 1 chain)
- IFT22 (intraflagellar transport 22)
- CLSTN3 (calsyntenin 3)
- VDR (vitamin D receptor)
- TXNL4B (thioredoxin like 4B)
- SSH2 (slingshot protein phosphatase 2)
- FRMPD1 (FERM and PDZ domain containing 1)
- ITPKB (inositol-trisphosphate 3-kinase B)
- UBQLN1 (ubiquilin 1)
- GSTM5 (glutathione S-transferase mu 5)
- ZNF777 (zinc finger protein 777)
- TFR2 (transferrin receptor 2)
- LTO1 (LTO1 maturation factor of ABCE1)
- KANK3 (KN motif and ankyrin repeat domains 3)
- SC5D (sterol-C5-desaturase)
- RNF130 (ring finger protein 130)
- SARDH (sarcosine dehydrogenase)
- TULP4 (TUB like protein 4)
- TEAD3 (TEA domain transcription factor 3)
- PLIN2 (perilipin 2)
- EIF5A2 (eukaryotic translation initiation factor 5A2)
- KMT5B (lysine methyltransferase 5B)
- NGFR (nerve growth factor receptor)
- ERICH5 (glutamate rich 5)
- MRAS (muscle RAS oncogene homolog)
- ALG13 (ALG13 UDP-N-acetylglucosaminyltransferase subunit)
- TPM1 (tropomyosin 1)
- SGCB (sarcoglycan beta)
- IGFBP3 (insulin like growth factor binding protein 3)
- DOHH (deoxyhypusine hydroxylase)
- ACTR8 (actin related protein 8)
- FRA10AC1 (FRA10A associated CGG repeat 1)
- CPA4 (carboxypeptidase A4)
- RNF170 (ring finger protein 170)
- NHSL1 (NHS like 1)
- PIM1 (Pim-1 proto-oncogene, serine/threonine kinase)
- CSNK1G3 (casein kinase 1 gamma 3)
- MYNN (myoneurin)
- EIF2B4 (eukaryotic translation initiation factor 2B subunit delta)
- MSL3B (MSL complex subunit 3B)
- POMT2 (protein O-mannosyltransferase 2)
- OTUD5 (OTU deubiquitinase 5)
- COL14A1 (collagen type XIV alpha 1 chain)
- HNRNPU (heterogeneous nuclear ribonucleoprotein U)
- CENPH (centromere protein H)
- RNF145 (ring finger protein 145)
- ZNF511 (zinc finger protein 511)
- TPM2 (tropomyosin 2)
- PIP5K1A (phosphatidylinositol-4-phosphate 5-kinase type 1 alpha)
- RUNDC1 (RUN domain containing 1)
- SNRK (SNF related kinase)
- ATP2A1 (ATPase sarcoplasmic/endoplasmic reticulum Ca2+ transporting 1)
- ATXN7L3B (ataxin 7 like 3B)
- ZNF593 (zinc finger protein 593)
- APBB1 (amyloid beta precursor protein binding family B member 1)
- COQ4 (coenzyme Q4)
- AEN (apoptosis enhancing nuclease)
- PRKX (protein kinase cAMP-dependent X-linked catalytic subunit)
- SP6 (Sp6 transcription factor)
- TEP1 (telomerase associated protein 1)
- C18orf32 (chromosome 18 open reading frame 32)
- HROB (homologous recombination factor with OB-fold)
- SGMS2 (sphingomyelin synthase 2)
- RBIS (ribosomal biogenesis factor)
- SLC37A1 (solute carrier family 37 member 1)
- FOXO1 (forkhead box O1)
- KLHL21 (kelch like family member 21)
- ZFP30 (ZFP30 zinc finger protein)
- KIAA1958 (KIAA1958)
- SUMO2 (small ubiquitin like modifier 2)
- EEF2 (eukaryotic translation elongation factor 2)
- TPST1 (tyrosylprotein sulfotransferase 1)
- DUSP14 (dual specificity phosphatase 14)
- NRP1 (neuropilin 1)
- P4HA1 (prolyl 4-hydroxylase subunit alpha 1)
- MFAP3L (microfibril associated protein 3 like)
- ETV3 (ETS variant transcription factor 3)
- MYL3 (myosin light chain 3)
- GLI2 (GLI family zinc finger 2)
- ARID3A (AT-rich interaction domain 3A)
- HOXA9 (homeobox A9)
- BSDC1 (BSD domain containing 1)
- COX16 (cytochrome c oxidase assembly factor COX16)
- BID (BH3 interacting domain death agonist)

Low expression (100):
ZNF555, ARHGAP44, NTHL1, MUTYH, SPTA1, FAM241B, ARL4A, DDX11, PPAT, DDX12P, ALDOA, KMT2B, TVP23C, CISD1, CIAO3, PCMTD1, ZNF114, CFAP418, RNPEPL1, ZBED6, CDCA4, ELP3, LAMA3, HSPG2, PTPN18,
CFAP47, ERCC6, UNC93B1, BAIAP3, FDFT1, GPATCH4, FRS2, TMEM231, NUDT18, TACSTD2, BBS10, SLC25A39, SDHB, GATD1, KRT222, METTL17, PPP1R14C, ZNF664, FTH1, CLK2, TMPPE, DPH1, BAG1, EMB, ELF3,
NR1D2, HYLS1, SARS1, LIME1, POLD1, NPHP3, RBPJL, ARHGEF39, TCEA3, GIGYF1, ZC3H12C, MYL11, RTEL1, METTL25, H1-4, NCOR1, GRAMD2B, PCTP, ARHGEF10L, METTL26, ALOXE3, SLC6A8, ACSM3, SYBU, BLOC1S4,
KDM4D, TRIB3, FADS1, ENPP5, TTC38, SYTL1, PPP1R15B, POLD2, TMEM186, ARL6IP4, CCDC158, SCAND1, ZNF195, CCN2, FECH, ALDH3A2, HIVEP2, DCLRE1A, ALAS1, CDK18, LMO4, PPP3CC, WDFY2, CYB5D2, CISD2
